Organism: Homo sapiens
Source: Harmonizome dataset CMAP Signatures of Differentially Expressed Genes for Small Molecules
Set type: small molecule perturbation
Association: gene-small molecule associations by differential expression of gene following small molecule perturbation
Measurement: gene expression by microarray

Increased expression (100):
- ABCB9 (ATP binding cassette subfamily B member 9)
- ABCD1 (ATP binding cassette subfamily D member 1)
- ALS2CL (ALS2 C-terminal like)
- AP1S1 (adaptor related protein complex 1 subunit sigma 1)
- AP1S2 (adaptor related protein complex 1 subunit sigma 2)
- ARHGDIG (Rho GDP dissociation inhibitor gamma)
- BAIAP3 (BAI1 associated protein 3)
- BRD4 (bromodomain containing 4)
- C1RL (complement C1r subcomponent like)
- CAMTA1 (calmodulin binding transcription activator 1)
- CCDC186 (coiled-coil domain containing 186)
- CCDC28B (coiled-coil domain containing 28B)
- CD300C (CD300c molecule)
- COL6A1 (collagen type VI alpha 1 chain)
- CR1 (complement C3b/C4b receptor 1 (Knops blood group))
- DIMT1 (DIM1 rRNA methyltransferase and ribosome maturation factor)
- DZANK1 (double zinc ribbon and ankyrin repeat domains 1)
- ELL2 (elongation factor for RNA polymerase II 2)
- ELOVL5 (ELOVL fatty acid elongase 5)
- EPHB2 (EPH receptor B2)
- ERN2 (endoplasmic reticulum to nucleus signaling 2)
- ETS2 (ETS proto-oncogene 2, transcription factor)
- FADS2 (fatty acid desaturase 2)
- FARP1 (FERM, ARH/RhoGEF and pleckstrin domain protein 1)
- FBXO38 (F-box protein 38)
- FKBP1B (FKBP prolyl isomerase 1B)
- GASK1B (golgi associated kinase 1B)
- GFPT2 (glutamine--fructose-6-phosphate transaminase 2)
- GGPS1 (geranylgeranyl diphosphate synthase 1)
- GH1 (growth hormone 1)
- GK (glycerol kinase)
- GLS2 (glutaminase 2)
- GRIK5 (glutamate ionotropic receptor kainate type subunit 5)
- GRK3 (G protein-coupled receptor kinase 3)
- HAUS6 (HAUS augmin like complex subunit 6)
- HSF1 (heat shock transcription factor 1)
- IL5RA (interleukin 5 receptor subunit alpha)
- ITGA5 (integrin subunit alpha 5)
- KAT2A (lysine acetyltransferase 2A)
- MAST4 (microtubule associated serine/threonine kinase family member 4)
- MBD2 (methyl-CpG binding domain protein 2)
- MGC12488
- MKLN1 (muskelin 1)
- MTERF4 (mitochondrial transcription termination factor 4)
- MUC3A (mucin 3A, cell surface associated)
- N4BP2L2 (NEDD4 binding protein 2 like 2)
- NCBP1 (nuclear cap binding protein subunit 1)
- NDST2 (N-deacetylase and N-sulfotransferase 2)
- NFE2L3 (NFE2 like bZIP transcription factor 3)
- NT5DC3 (5'-nucleotidase domain containing 3)
- ORAI2 (ORAI calcium release-activated calcium modulator 2)
- PACS1 (phosphofurin acidic cluster sorting protein 1)
- PCOLCE2 (procollagen C-endopeptidase enhancer 2)
- PDE3B (phosphodiesterase 3B)
- PDE8B (phosphodiesterase 8B)
- PDGFA (platelet derived growth factor subunit A)
- PHF20L1 (PHD finger protein 20 like 1)
- PIPOX (pipecolic acid and sarcosine oxidase)
- PPIL2 (peptidylprolyl isomerase like 2)
- PPP1R9A (protein phosphatase 1 regulatory subunit 9A)
- PREX2 (phosphatidylinositol-3,4,5-trisphosphate dependent Rac exchange factor 2)
- PRKAR2A (protein kinase cAMP-dependent type II regulatory subunit alpha)
- PVR (PVR cell adhesion molecule)
- RAB35 (RAB35, member RAS oncogene family)
- RANGAP1 (Ran GTPase activating protein 1)
- RBM5 (RNA binding motif protein 5)
- RIMS3 (regulating synaptic membrane exocytosis 3)
- ROM1 (retinal outer segment membrane protein 1)
- RRBP1 (ribosome binding protein 1)
- RUSF1 (RUS family member 1)
- RXRB (retinoid X receptor beta)
- SAV1 (salvador family WW domain containing protein 1)
- SCAPER (S-phase cyclin A associated protein in the ER)
- SGSH (N-sulfoglucosamine sulfohydrolase)
- SLC48A1 (solute carrier family 48 member 1)
- SLC7A11 (solute carrier family 7 member 11)
- SLC7A7 (solute carrier family 7 member 7)
- SLCO2A1 (solute carrier organic anion transporter family member 2A1)
- SMARCA2 (SWI/SNF related BAF chromatin remodeling complex subunit ATPase 2)
- SMPD2 (sphingomyelin phosphodiesterase 2)
- SOX13 (SRY-box transcription factor 13)
- SOX4 (SRY-box transcription factor 4)
- ST7 (suppression of tumorigenicity 7)
- TAFAZZIN (tafazzin, phospholipid-lysophospholipid transacylase)
- TAPBP (TAP binding protein)
- TBC1D13 (TBC1 domain family member 13)
- TBX19 (T-box transcription factor 19)
- TCN1 (transcobalamin 1)
- TMEM63A (transmembrane protein 63A)
- TP53I11 (tumor protein p53 inducible protein 11)
- TRIM25 (tripartite motif containing 25)
- TYRO3 (TYRO3 protein tyrosine kinase)
- VDAC3 (voltage dependent anion channel 3)
- VPREB1 (V-set pre-B cell surrogate light chain 1)
- XDH (xanthine dehydrogenase)
- ZDHHC14 (zDHHC palmitoyltransferase 14)
- ZNF45 (zinc finger protein 45)
- ZNF492 (zinc finger protein 492)
- ZNF576 (zinc finger protein 576)
- ZSCAN31 (zinc finger and SCAN domain containing 31)

Decreased expression (98):
ACTR3B, ARHGEF3, ASPHD1, BAK1, BCORL1, BMP4, C3orf52, C5, CALCOCO1, CASZ1, CCDC15, CDR2L, CEP131, CLCN2, CLSPN, CNNM4, CRADD, CTSK, CUEDC1, DAPP1, DEAF1, DNA2, DOCK1, DPH2, EAF2,
EEF2KMT, EFHD2, EFNA3, ERMAP, FBXO22, FGGY, FKBP5, FOXC1, FRS2, GAMT, GCC1, GLB1L2, HMOX1, INCENP, IRF2, IRF2BP1, KCTD20, KIFAP3, KIZ, KLF3, LAMB2, LRP3, LYPD1, MAP7D1, MAP9,
MAPK12, MGAT4A, MIR22HG, MT1HL1, NECAB3, NECAP2, NES, NKAIN1, PADI2, PALS2, PARD6A, PCDHA6, PCSK1N, PELI1, PEMT, PLA2G10, PRRG2, PTPRU, RBM38, RFTN1, RNF170, SCMH1, SECISBP2, SLC35C1, SLC38A10,
SMPDL3B, SP140L, STAG3L4, SUSD6, TAGLN, THOP1, THUMPD2, TMEM212, TMEM62, TSPAN1, TUBA3C, UBXN6, VEGFC, VWA1, WRN, XPNPEP3, ZC3H3, ZCWPW1, ZKSCAN3, ZNF219, ZNF226, ZNF248, ZSCAN5A

Gene list: mecamylamine-7023
